# GSE111247 14 V 12 TEMOZOLOMIDE HUMAN

Organism: Homo sapiens
Source: Enrichr library RummaGEO DrugPerturbations 2025
Set type: genes differentially expressed after treatment with a drug or compound
Resource: https://rummageo.com/

Up-regulated or higher (13):
CNTN4 CRABP2 CT55 CYP4A11 IL12B KLF18 LAMP5 PLAC1 PNPLA5 RAB11FIP1 SAMSN1 TBC1D28 TREML1

Down-regulated or lower (842):
A1BG, AADAT, AAMDC, ABCC5, ABCC6, ABCG1, ABHD14A, ABHD2, ABHD3, ACAD10, ACSS2, ADAM17, ADARB2, ADCYAP1, ADGRL2, ADGRV1, AGBL5, AGO4, AHCYL2, AKAP13, AKNAD1, AKR1A1, ALDH1A3, ALDH4A1, ALKAL1,
ALKBH5, AMFR, AMN1, ANG, ANKMY1, ANKRD11, ANKRD37, ANO10, ANTXR1, ANXA11, ANXA7, AP1S1, AP5S1, APOC1, AQP11, ARAP3, ARF1, ARF5, ARHGAP4, ARHGAP9, ARHGEF25, ARHGEF3, ARHGEF33, ARL2, ARLN,
ARMCX6, ARMH4, ARPC1B, ARSG, ASAH1, ASB13, ATF4, ATF7, ATG16L2, ATP2B3, ATP6V0E1, ATP6V1G2, ATP7B, B3GALT4, B3GAT2, B3GNT2, B3GNT9, B4GALNT4, B4GAT1, BACH2, BAG6, BAZ2B, BBS2, BBS9, BCAS3,
BCL9, BDH2, BKGD, BLOC1S1, BLTP1, BMP6, BNIP3L, BNIPL, BORCS5, BRD10, BRD3OS, BTBD3, C1D, C1orf216, C1QTNF6, CA5B, CAB39L, CACNG2, CAPN1, CBR1, CC2D2A, CCDC167, CCDC74A, CCDC78, CCER2,
CCNDBP1, CCNG2, CCSER2, CD276, CD63, CD9, CDC42EP5, CDH12, CDH5, CDK5, CELSR2, CEPT1, CERS1, CETN2, CFAP157, CHMP2A, CHORDC1, CHRM3, CHST12, CIB1, CIB2, CLN5, CLN8, CMIP, CMTM8,
CNTNAP4, COL21A1, COL23A1, COPZ2, CORIN, COXFA4L2, COXFA4L3, CPE, CPNE2, CPQ, CPVL, CSRP1, CSTB, CSTPP1, CTBP2, CTSK, CTTN, CUL7, CUX1, CYB561D2, CYB5D2, CYBA, CYBRD1, CYFIP1, CYP20A1,
CYP27A1, CYP51A1, CYRIA, CYS1, CYTH4, DAB2IP, DAG1, DAZAP2, DBNDD1, DCAF11, DCAF12, DCAF6, DCDC2B, DCTN1, DDAH2, DDR1, DDR2, DDX5, DENND10, DENND6B, DEPTOR, DERL1, DHCR24, DHRS4, DHRSX,
DHX32, DISC1, DLL3, DMTN, DNAAF9, DNAJC18, DNAJC22, DNAJC4, DNAL4, DOCK4, DOK1, DOK4, DPYSL2, DRD1, DST, DTNB, DUSP4, DUSP9, DYM, DYNC1H1, DYNC1I1, DYNLRB1, ECH1, EEIG1, EFCAB14,
EFHD1, EFNA4, EGLN1, EIF4E1B, ELF2, ELOVL6, ENDOU, ENDOV, ENSA, ENTPD4, EPS8L1, ERC1, ERFL, ERG28, ERO1A, ERP29, ESYT2, ETNK2, EXD2, FA2H, FADS2, FAM114A1, FAM117B, FAM171A2, FAM229B,
FAM78A, FAM8A1, FBXL20, FBXL4, FBXO25, FBXO33, FBXO7, FCGRT, FCHSD2, FDFT1, FDPS, FGF10, FGFBP2, FGFR1, FHDC1, FHIP2A, FIBCD1, FMN1, FMNL3, FNBP1, FNDC11, FNDC4, FOXB1, FOXD1, FOXN3,
FOXO3, FRAT1, FREM1, FYCO1, FZD9, GAB2, GABARAP, GALNT11, GAN, GDF7, GDPD1, GJB1, GLYATL2, GM2A, GNAI2, GNAS, GNB5, GOLM2, GORASP2, GPAT4, GPR162, GPRC5C, GRAMD4, GSDME, GSG1,
GSN, GSTM1, HADHA, HADHB, HCN3, HEATR5A, HECA, HELT, HES6, HEY1, HHIP, HMGCR, HMGCS1, HMGXB3, HMOX1, HOXB3, HSBP1L1, HSD11B2, HSD17B11, HSDL1, HSPB7, HYAL3, IDE, IDI1, IFT140,
IFT43, IGBP1, IGFBP2, IGSF3, IKZF4, IL10, IL17RB, IL2, IL27RA, INKA2, INPP5J, INPP5K, INPPL1, INSIG1, IQCE, IQCK, IQUB, ITGA6, ITM2C, ITPRIPL2, JARID2, JDP2, JMJD7, JTB, KAT8,
KATNIP, KBTBD7, KCNK12, KCNS3, KCNV1, KCTD18, KCTD7, KDELR3, KIAA0232, KIAA1191, KIAA1549, KIAA1671, KIF16B, KIF3C, KLF11, KLF13, KLHDC2, KLHDC7A, KLHL2, KLHL24, KLHL36, KLHL5, KREMEN1, KRT77, LAMA2,
LAMTOR4, LAPTM4A, LCN6, LCNL1, LDB2, LDHD, LEPROT, LGALS3, LGALS9C, LGR6, LHPP, LITAF, LMBR1, LMBRD1, LMTK1, LMTK2, LMTK3, LONRF1, LONRF2, LPIN1, LRATD1, LRIG3, LRP12, LRP1B, LRP6,
LRRC37A3, LRRC56, LRRC73, LRRC75B, LYG2, LYN, MAGED1, MAGED2, MAGED4, MAN1B1, MAP1B, MAP1LC3A, MAP4K2, MAPK10, MAPK3, MARCHF2, MARVELD1, MATN2, MAVS, MBTPS1, MED9, MEIS3, METAP1, MFSD6, MGAT4B,
MGST3, MICAL1, MIMS2, MINDY1, MINK1, MISP3, MLC1, MMP11, MMP12, MMP14, MMP23B, MMP24OS, MMP27, MOB3A, MON1B, MPZ, MPZL1, MSANTD3-TMEFF1, MSI2, MSMO1, MTFR1L, MTHFSD, MTIF3, MTURN, MUSK,
MXD4, MXI1, MYLK4, MYO1E, MYRF, NAA80, NAB1, NACAD, NAIP, NANP, NBDY, NBEAL2, NBPF15, NDP, NDST3, NEK8, NEO1, NEU3, NFE2L2, NIPA1, NIPSNAP1, NKAIN2, NME4, NOTCH3, NPC2,
NQO2, NRXN3, NSDHL, NTAN1, NUDT18, NUTM2G, NXPE3, OAZ1, OAZ2, OCEL1, OGDHL, OLFM1, OLFML2A, OPHN1, OR1I1, OR2AP1, OR4D1, OR7D4, ORAI2, ORMDL2, OSBPL10, OSBPL1A, OST4, P3H3, PACRG,
PANK3, PAPSS2, PAQR8, PARVG, PBXIP1, PCBP1, PCCA, PCDHA10, PCDHA2, PCDHB10, PCDHB14, PCDHGA1, PCDHGA10, PCDHGA2, PCDHGA4, PCDHGA6, PCDHGA8, PCDHGB1, PCDHGB7, PCED1B, PCGF3, PCMTD2, PCNX4, PCP2, PDCL,
PDIA5, PDK3, PDPK1, PDXK, PGAP3, PHACTR3, PHOSPHO1, PHTF1, PHYH, PI4KA, PIGO, PIGU, PIK3C2B, PIK3IP1, PJA1, PLA2G3, PLAC9, PLAG1, PLBD2, PLCG1, PLD2, PLEKHA2, PLEKHB1, PLEKHM3, PLPP3,
PLPPR4, PLS1, PLXNB1, PMM1, PNMA2, PNMA6A, POLD4, PPARA, PPIC, PPIL2, PPIP5K1, PPM1M, PPP1R14C, PPP2R5A, PRB2, PRDX5, PRKAR2B, PRKCB, PRKCSH, PRMT2, PRR15, PRR27, PRRC2B, PRUNE1, PRXL2A,
PSAT1, PSEN2, PTCH1, PTK7, PTPMT1, PTPRD, PTPRM, PTPRN2, PTS, PWWP3A, PYCR1, PYGO1, QRICH2, RAB22A, RAB31, RAB33B, RAB4B, RAB5B, RAB7A, RALGDS, RASL11A, RBM39, RBMS1, RDH11, REEP2,
REEP6, RELL1, RGS14, RGS6, RGS7BP, RGS9BP, RHCE, RIMS3, RINL, RNASE4, RNF103, RNF11, RNF13, RNF130, RNF14, RNF144A, RNF182, RNF183, RNF187, RNF214, RNF215, RPH3A, RPP25, RPRM, RPS6KA2,
RPS6KA3, RPS6KA6, RRAGA, RTN2, RTN4, RTN4RL2, SAMD15, SARAF, SBF2, SC5D, SCAMP1, SCD, SDC3, SEC14L6, SEC22A, SEC31A, SEL1L3, SELENBP1, SEPTIN12, SERF2, SERGEF, SERINC1, SERINC2, SERINC3, SERINC5,
SERPINB10, SERPINI1, SETD7, SF3B5, SFT2D2, SFXN3, SGCE, SGPP1, SH3D19, SHH, SHISA4, SHROOM2, SIM1, SKAP2, SLC10A6, SLC12A3, SLC16A13, SLC17A5, SLC1A1, SLC22A23, SLC25A23, SLC25A51, SLC29A4, SLC2A10, SLC2A12,
SLC35B2, SLC35E2B, SLC39A11, SLC39A4, SLC40A1, SLC44A3, SLC48A1, SLC49A4, SLC4A11, SLC5A10, SLC66A3, SLC9D1, SLITRK5, SLN, SMAD4, SMAD9, SMARCA2, SMC1B, SMIM14, SMPD2, SNAI3, SNAP47, SNAPIN, SNN, SNRNP35,
SNRPN, SNTB1, SNUPN, SNX12, SNX14, SNX29, SNX30, SNX33, SNX9, SOAT2, SOCS4, SOCS6, SORCS1, SORCS3, SOS2, SOX12, SP7, SPATA12, SPATA20, SPATA24, SPIRE2, SPNS2, SPTLC2, SQLE, SRD5A3,
SRMS, SRPK3, SRRM3, SRXN1, ST6GALNAC3, STARD9, STBD1, STIMATE, STK11IP, STK39, STMN2, STON1, STX10, STXBP1, SUMF2, SURF1, SUSD6, SV2A, SYCP2, SYNGR1, SYT14, SYTL4, TACC2, TANC1, TANC2,
TANGO2, TATDN3, TBC1D14, TBC1D19, TBC1D8, TCEA3, TESK2, TEX264, TEX35, TGM5, TGOLN2, TIPE3, TLCD2, TLE5, TM9SF2, TMED10, TMEM117, TMEM120A, TMEM134, TMEM141, TMEM150C, TMEM191C, TMEM219, TMEM248, TMEM50B,
TMEM59, TMEM8B, TNFRSF21, TNFSF12, TNFSF13, TNKS2, TOMT, TOP6BL, TOX2, TP53INP1, TP53INP2, TPD52L1, TPRG1L, TPT1, TRAPPC10, TRAPPC9, TRIB2, TRIM16, TRIM2, TRMT112, TRPC1, TRPT1, TSC22D3, TSPAN13, TSPAN14,
TSPAN32, TSPAN7, TTBK2, TTC3, TTLL1, TTLL3, TUT4, TXNDC16, TYRO3, UBAC2, UBE2H, UBE2Q2, UBL3, UBXN4, ULK3, URI1, USP22, USP51, UVSSA, UXS1, VANGL2, VAT1, VGLL4, VHL, VLDLR,
VN1R1, VPS13D, VPS37D, VPS41, WBP1, WDR37, WDR6, WDTC1, WLS, WWTR1, XKR6, YIF1A, YPEL2, YPEL3, ZBED6, ZBTB3, ZBTB34, ZBTB7C, ZCCHC24, ZDHHC5, ZDHHC7, ZFP28, ZFYVE9, ZIC5, ZKSCAN2,
ZMYM2, ZNF277, ZNF318, ZNF32, ZNF366, ZNF404, ZNF436, ZNF470, ZNF487, ZNF516, ZNF565, ZNF652, ZNF860, ZRSR2, ZSCAN1, ZSCAN2, ZSCAN5A

Study: GSE111247
